Organism: Mus musculus
Source: Enrichr library RNAseq Automatic GEO Signatures Mouse
Set type: genes differentially expressed between conditions of a GEO RNA-seq study

Up-regulated or higher (250):
Hspa1a, Capza1, Mcm6, Camk4, Gm29013, Limd2, Arhgef1, Skap1, Ftl1, Vasp, Gm12896, Ppia, Gimap6, Ppp4c, Tle5, Sla, H2-K1, Gramd2b, Anxa2, Ywhah, Hspa8, Rgs1, Tmem123, Cbfb, Hnrnpa2b1,
Ldha, Il18r1, Septin6, Cytip, Zyx, Akr1a1, Eif3h, Wdr1, Esyt2, Mta2, Nr4a1, Tapbp, Elavl1, Lrch4, Itk, Prelid1, Cyfip2, Fkbp1a, Pfn1, Sema4a, Rassf5, Srgn, Emb, mt-Co1, Tnfaip3,
Ndfip1, Zfp36, Actg1, Apobec3, Psme2, Myo1g, Gm15500, Actr3, CR936839.1, Shisa5, S1pr1, H2-T23, Tgfbr2, Acly, Psmb8, Vps54, Arhgap45, Arhgdib, Lars2, Ubc, Tmsb10, Icos, Cd84, Selplg, Arf6,
Aup1, Septin11, Fermt3, Edem1, Ppp1ca, Cxcr3, Rac2, Cd48, Surf4, Stk10, Itm2c, Jak2, Nkg7, Cd2, Slamf1, Ucp2, Galnt6, Gna13, Trbc2, Fam107b, Selenof, Hmgn2, Gm12895, Adcy7, Cdc42,
Rbm3, Itgb2, Tmsb4x, H1f0, Cd3g, Btg2, Cnbp, Rps11, Eef2, Ap2m1, Dazap2, Lsp1, Sorl1, Pkp3, H2-D1, Cfl1, Saraf, Fxyd5, Tram1, Zdhhc18, Ctsd, Dennd4a, Lasp1, Ccnd3, Rab8b,
Ubb, Myl12b, AW822252, Ppp1cc, Cd53, Ms4a6b, Ptpn22, Capzb, Vps37b, Bhlhe40, Septin9, Tap1, Tagln2, Cd28, Stk17b, Esyt1, Arpc5, Arhgdia, Ogdh, Uqcrc1, Dock10, Lcp2, Atp5f1b, Myl6, Hprt1,
Elmo1, Prex1, Sumo2, Eif5a, Lck, Cdc42se2, Tmed2, Ppp2r1a, Glrx, S100a10, Tcf7, Il2rb, Ikzf1, Arpc4, Cd4, Runx2, Spn, Ubash3a, Gpr183, Fyb1, Slc25a5, Nckap1l, mt-Co3, Eno1, Slfn2,
Aldoa, Ewsr1, Dock2, RP23-402O17.1, Ly6e, Ifngr1, Laptm5, Fli1, Aebp2, Sass6, Lcp1, Prkar1a, Rps3a1, Samtor, Arid5a, Lbr, Trac, Cs, Prr13, Jpt1, Mbd2, Arl2bp, Ptk2b, Capn2, Gdi1,
Cd3e, Fyn, Gnb1, Ptpn7, Gm10123, Septin1, Il2rg, Clic1, Hnrnpl, Ly6a, Ppp1r18, Gimap3, H2-Q7, Dgka, Eeig1, Nfkbiz, Cnn2, Nabp1, Ms4a4b, mt-Atp6, Slc1a5, Ptprc, Hif1a, Ets1, Oaz1,
Gng2, Grk6, Dusp5, Fth1, Gapdh, Capg, Rap1b, Klrc1, Flna, Abracl, Anxa6, Hnrnpf, Itgal, Pitpnm1, Atp5pb, Ube2i, Msn, Pkm, Flt3l, Ifng, B2m, Cd69, Fmnl1, Tnfrsf1b, Mtrnr2l7

Down-regulated or lower (250):
1700025G04Rik Abcd3 Abi3bp Acbd3 Acin1 Acsl1 Adam15 Afdn Ahnak2 Akap5 Akap9 Aldh2 Amotl1 Ank Ank3 Ankrd23 Ap1s3 Apoe App Arhgef12 Arl4a Atp2a1 Atp2b4 Auts2 Baz2b
Bmpr2 Bptf Brd1 Casz1 Ccdc24 Ccdc80 Cd2ap Cdc73 Celsr2 Chd4 Chmp4b Cilp Cltb Cmya5 Cnot12 Col1a1 Col1a2 Csnk2a1 Cst6 Ctnnbip1 Cwf19l2 Daam1 Dag1 Dapl1 Dcn
Dkc1 Dmkn Dnajb14 Dsg1a Dsp Dst Dstn Dync1h1 Dynlt3 Ecm2 Eea1 Eef1b2 Eif2s2 Eif3a Eif5b Enah Epcam Erp29 Esrp1 Fbxw7 Fgd4 Fgfr1 Filip1l Flg2 Fn1
Fstl1 Fus Fxr1 Fxyd3 Gan Gas7 Gatad2b Ggct Gm10600 Gm13167 Gm14735 GM21897 Gm28439 Gm37102 Gm42669 Gm42785 Gm42927 Gm6142 Golga4 Golgb1 Golim4 Gp1bb Grip2 Grtp1 Gsk3b
Hal Hebp2 Herc2 Hmgcs1 Hmgn1 Hnrnpll Hnrnpul2 Homer2 Hook3 Hsp90ab1 Huwe1 Iffo2 Iqsec1 Itga6 Jmjd8 Kif1b Kif1c Kif21a Klf3 Klf4 Klhl41 Krt10 Ktn1 Lmo4 Lrp6
LTO1 Luc7l2 Luc7l3 Mafb Map1b Map3k20 Map4k4 Mast4 Pcm1 Mbnl2 Mef2c Metap2 Mprip mt-Nd2 mt-Nd5 Myh1 Myo6 Myom1 Nav1 Nbeal1 Ndrg2 Neb Nedd4 Nfe2l1 Nfia
Nfib Nfic Nfix Nipbl Nrdc Nsa2 Nuak1 Nucks1 Nucleolin Osbpl1a Oxct1 Pa2g4 Pam Paqr7 Pbx1 Pcmtd1 Pdap1 Pde4dip Pgrmc2 Phactr2 Phactr4 Pik3r1 Pja2 Plpp3 Plxdc2
Plxna2 Pof1b Postn Ppfibp1 Ppig Ppl Ppm1a Ppp3ca Prickle3 Prkar2a Prnp Prrx1 Psmc1 Ptms Ptprf Rapgefl1 Rere Rin2 Rock2 RP23-325D10.3 Rpl12 Rpl27a Rpl5 Rps20 Rrbp1
Sack1g Sbsn Scaper Sdc4 Sec61g Serbp1 Serpina12 Setd1b Sh3d19 Sh3pxd2a Slc12a2 Sltm Smarcc1 Sparc Spink5 Sptbn1 Sumo3 Syne2 Tacc2 Tanc1 Taok1 Me1 Tcf4 Tead1 Timm22
Timp2 Tmem63a Tnnt3 Tpm1 Tpm2 Trim2 Ttc3 Ttn Ube2c Usp34 Usp7 Wdr26 Wdr89 Wif1 Wls Xirp2 Ybey Ylpm1 Zbtb20 Zc3h11a Zc3h13 Zc3h15 Zeb2 Zfp106 Zfp457

Gene list: Commensal Skin Fungi Psoriasiform GSE144850 3
Study: GSE144850
